Organism: Homo sapiens
Source: CM4AI KOLF21J CRISPRi Gene Perturbation Atlas, Harmonizome

Up-regulated genes (235):
A1CF, ABCB11, ABCC11, ABI3BP, ACSL5, ACSM5, ACTL8, ADAM8, ADGRG7, AIMP2, AKR1E2, ALAS2, ALOX5AP, AMER1, AMER2, AMOT, ANGPTL7, ANKRD40, ANO3, ANXA8, AP3S2, APLN, APOBEC3C, APOOL, ARHGAP15,
ARHGAP17, ARHGDIA, ART1, ASAH2, ASB12, ASB16, ASB6, ATP1B2, ATP4B, ATP6V1D, AVPR1B, BAIAP3, BEST2, BLNK, C3AR1, C4orf50, C9orf57, CABP7, CARD6, CASR, CCDC38, CCER2, CD68, CD79B, CDH26,
CEBPA, CELA1, CFHR3, CHRNA6, CLEC4D, CMPK2, CMTM6, CNR1, CPHXL2, CPSF2, CTSE, CTXND1, CYP4F12, DCN, DMTN, DNAI7, DNAJC22, DNAJC5G, ECM1, EDN1, EGR2, EIF4E1B, ELP3, EMP1, EPAS1,
ERVFRD-1, EXOC3L4, FAIM, FAM131C, FAM167B, FAM237B, FAM240C, FNDC8, FNDC9, GGACT, GNRHR, GOLGA6C, GPAT3, GPR27, GTF3C3, HCRTR1, HES4, HGF, HMX1, HNF1A, HNRNPA3, HSD17B13, HSPB1, ISLR2, JCHAIN,
JTB, KCNE4, KHDC1L, KIF12, KISS1, KLB, KLHL35, KLLN, KLRF1, KNDC1, LARP6, LCN1, LGALS2, LMX1A, LRG1, LRRC3C, LRRC55, LTBP1, MAGEA2B, MEOX1, MISP, MLANA, MLC1, MLIP, MORN5,
MROH2B, MS4A1, MS4A15, MS4A4A, MUC1, MUC19, MYL12B, NELL1, NGB, NHLRC3, NIPA2, NLRP14, NLRP8, NNAT, NR4A3, OPRK1, OR51M1, OSR2, PAFAH1B2, PCDH12, PDF, PFDN2, PIK3R3, PKHD1L1, PLAAT2,
PLAC1, PLCZ1, PLIN1, PNLDC1, POF1B, POLK, PPP1R14C, PRDM12, PRICKLE4, PRODH, PTGS2, RAB6D, RAD51AP2, RAP1B, RBM17, REC114, REEP5, RFPL3, RNF212B, RNF228, RSPH4A, RUFY4, SAMD11, SCNN1G, SDCBP2,
SEC61A1, SERPINB10, SERPINB9, SH2D1B, SHBG, SIM1, SIX2, SLC12A6, SLC23A3, SLC25A12, SLC39A4, SLC46A3, SLC51B, SLX1B, SMIM31, SMLR1, SMPX, SNRPD2, SPATA22, SPDYE2B, SPRR2B, SPX, ST6GALNAC1, STXBP1, STXBP2,
TAF6L, TBC1D3I, TBPL2, TCN1, TCP11L1, TESMIN, TEX19, TEX46, TEX48, TGM6, THPO, TIMM50, TMEM215, TNIP3, TPPP2, TRAM1L1, TRIM24, TRIM63, TTC29, TTLL13, TYR, UTP3, UTS2, VCF2, VTCN1,
WDR1, WNT8B, XCL1, YWHAQ, ZAR1L, ZFAND4, ZFP92, ZIM2, ZNF585B, ZNF714

Silenced gene: NEIL1
